Gene set: CPC006 PL21 6H-abt-751-10.0
Species: Homo sapiens
Database: Enrichr library LINCS L1000 Chem Pert
Set type: genes differentially expressed after treatment with a drug or compound
Resource: https://clue.io/

Up-regulated or higher (139):
AAK1, ABCB4, ACSL1, ADAR, ADCYAP1, ADH5, ADK, AGL, AGO2, AGRN, AIMP2, AK2, ALDH9A1, AMIGO2, ANKRA2, ANO10, ANP32A, APAF1, APEX1, APMAP, APOA1, APOBEC3G, APOE, AQP1, ARHGAP12,
ARMH3, ATF1, ATP2A3, AURKA, BAZ2A, C1QA, C1QB, CA14, CACNG5, CAPN9, CAPRIN1, CASP1, CCND2, CD40, CD44, CDC45, CDHR1, CENPI, CFH, CHMP1B, CLDN7, CLEC7A, CNMD, CNPY2, CNTNAP2,
COPZ2, COX7C, CPA2, CSTF1, CTTN, CYB5B, DDAH2, DHRS12, DKK3, DNAJC22, DNTTIP2, DTL, EDEM3, EEF1D, EGFR, EHD1, EIF4B, EIF4G3, EMC7, EPAS1, EPHA3, ERLIN1, ESD, FAM131B, FAM149B1,
FGFR1, FOXD3, FOXG1, GAA, GGT5, GLUL, GPATCH3, H3-3B, HADHA, HGF, HLA-DRB6, HNRNPH3, HOMER2, HRC, HSPH1, HTR5A, IFNA14, IL13RA1, ITGB5, JPT2, KIF18B, KLHL20, LAMA3, LAP3, LDB3,
LINC00472, LOXL1, MAP4K5, NR2F6, NRG1, NRP2, PIH1D1, PKP3, PLXDC1, PMPCA, PNLIPRP2, PPP1R12B, PTPRF, RARB, RFX1, RNH1, RTCB, SIRT3, SLC38A7, SMC1A, SRC, STX1A, SYNE2, TBC1D1, TCF21,
TJP1, TNK2, TP53, TRAM2, TSC22D3, TSPAN3, WASHC4, XBP1, ZC3H7B, ZSCAN5A, ZWILCH, ZWINT, ZXDB, ZXDC

Down-regulated or lower (132):
- MTERF3 (mitochondrial transcription termination factor 3)
- RGS9 (regulator of G protein signaling 9)
- TRMT13 (tRNA methyltransferase 13)
- PRL (prolactin)
- CIZ1 (CDKN1A interacting zinc finger protein 1)
- CABIN1 (calcineurin binding protein 1)
- APBA2 (amyloid beta precursor protein binding family A member 2)
- NPHP4 (nephrocystin 4)
- PKLR (pyruvate kinase L/R)
- CD7 (CD7 molecule)
- CRIPT (CXXC repeat containing interactor of PDZ3 domain)
- ASPN (asporin)
- CSNK1G1 (casein kinase 1 gamma 1)
- HGF (hepatocyte growth factor)
- NRAS (NRAS proto-oncogene, GTPase)
- DPP6 (dipeptidyl peptidase like 6)
- ABHD2 (abhydrolase domain containing 2, acylglycerol lipase)
- CD80 (CD80 molecule)
- EAF2 (ELL associated factor 2)
- SMNDC1 (survival motor neuron domain containing 1)
- ECEL1 (endothelin converting enzyme like 1)
- CPSF7 (cleavage and polyadenylation specific factor 7)
- NPEPL1 (aminopeptidase like 1)
- FLNB (filamin B)
- CCL5 (C-C motif chemokine ligand 5)
- UBR7 (ubiquitin protein ligase E3 component n-recognin 7)
- BLNK (B cell linker)
- GH1 (growth hormone 1)
- HMGCR (3-hydroxy-3-methylglutaryl-CoA reductase)
- ADRB1 (adrenoceptor beta 1)
- CDK13 (cyclin dependent kinase 13)
- EMP1 (epithelial membrane protein 1)
- OGFOD1 (2-oxoglutarate and iron dependent oxygenase domain containing 1)
- CAPN2 (calpain 2)
- HGFAC (HGF activator)
- EFCAB14 (EF-hand calcium binding domain 14)
- HSPA13 (heat shock protein family A (Hsp70) member 13)
- ZMYM2 (zinc finger MYM-type containing 2)
- OLFML2B (olfactomedin like 2B)
- BAZ1B (bromodomain adjacent to zinc finger domain 1B)
- PRKACA (protein kinase cAMP-activated catalytic subunit alpha)
- NUP214 (nucleoporin 214)
- RPL39L (ribosomal protein L39 like)
- COBLL1 (cordon-bleu WH2 repeat protein like 1)
- TARBP1 (tRNA guanosine 2 -O-methyltransferase TARBP1)
- CRK (CRK proto-oncogene, adaptor protein)
- CDK10 (cyclin dependent kinase 10)
- ARF1 (ARF GTPase 1)
- OCM2 (oncomodulin 2)
- HNRNPH2 (heterogeneous nuclear ribonucleoprotein H2)
- FCGR2C (Fc gamma receptor IIc (gene/pseudogene))
- LPGAT1 (lysophosphatidylglycerol acyltransferase 1)
- MAP2K2 (mitogen-activated protein kinase kinase 2)
- KIAA0319L (KIAA0319 like)
- CSNK1E (casein kinase 1 epsilon)
- MRPL19 (mitochondrial ribosomal protein L19)
- HSPA1A (heat shock protein family A (Hsp70) member 1A)
- TMEM242 (transmembrane protein 242)
- CSH1 (chorionic somatomammotropin hormone 1)
- ALDH18A1 (aldehyde dehydrogenase 18 family member A1)
- ACSM1 (acyl-CoA synthetase medium chain family member 1)
- ASRGL1 (asparaginase and isoaspartyl peptidase 1)
- FN1 (fibronectin 1)
- RRP8 (ribosomal RNA processing 8)
- ICA1 (islet cell autoantigen 1)
- EDA (ectodysplasin A)
- NXT1 (nuclear transport factor 2 like export factor 1)
- NCR3 (natural cytotoxicity triggering receptor 3)
- ADGRE5 (adhesion G protein-coupled receptor E5)
- CCHCR1 (coiled-coil alpha-helical rod protein 1)
- CAMLG (calcium modulating ligand)
- FLI1 (Fli-1 proto-oncogene, ETS transcription factor)
- CREB3L1 (cAMP responsive element binding protein 3 like 1)
- CNTNAP1 (contactin associated protein 1)
- AGFG2 (ArfGAP with FG repeats 2)
- HAUS5 (HAUS augmin like complex subunit 5)
- CTTN (cortactin)
- BLTP2 (bridge-like lipid transfer protein family member 2)
- CADM1 (cell adhesion molecule 1)
- URI1 (URI1 prefoldin like chaperone)
- REEP4 (receptor accessory protein 4)
- PAICS (phosphoribosylaminoimidazole carboxylase and phosphoribosylaminoimidazolesuccinocarboxamide synthase)
- DTNA (dystrobrevin alpha)
- JADE2 (jade family PHD finger 2)
- COASY (Coenzyme A synthase)
- GRAMD4 (GRAM domain containing 4)
- GABRE (gamma-aminobutyric acid type A receptor subunit epsilon)
- NR0B2 (nuclear receptor subfamily 0 group B member 2)
- IL16 (interleukin 16)
- GPRC5B (G protein-coupled receptor class C group 5 member B)
- BLOC1S1 (biogenesis of lysosomal organelles complex 1 subunit 1)
- AGER (advanced glycosylation end-product specific receptor)
- FOLR1 (folate receptor alpha)
- DDX6 (DEAD-box helicase 6)
- CLTA (clathrin light chain A)
- CLK2 (CDC like kinase 2)
- GART (phosphoribosylglycinamide formyltransferase, phosphoribosylglycinamide synthetase, phosphoribosylaminoimidazole synthetase)
- GATA3 (GATA binding protein 3)
- NRTN (neurturin)
- IFT81 (intraflagellar transport 81)
- HESX1 (HESX homeobox 1)
- FOXA2 (forkhead box A2)
- CPEB1 (cytoplasmic polyadenylation element binding protein 1)
- HCG4B (HLA complex group 4B)
- CCPG1 (cell cycle progression 1)
- RIGI (RNA sensor RIG-I)
- ATP7A (ATPase copper transporting alpha)
- EXTL1 (exostosin like glycosyltransferase 1)
- ARID5A (AT-rich interaction domain 5A)
- CRISP3 (cysteine rich secretory protein 3)
- KCNH4 (potassium voltage-gated channel subfamily H member 4)
- MTMR7 (myotubularin related protein 7)
- ASB4 (ankyrin repeat and SOCS box containing 4)
- RAI14 (retinoic acid induced 14)
- CLK4 (CDC like kinase 4)
- TNIP1 (TNFAIP3 interacting protein 1)
- PRKCI (protein kinase C iota)
- CNOT6 (CCR4-NOT transcription complex subunit 6)
- COL13A1 (collagen type XIII alpha 1 chain)
- GUF1 (GTP binding elongation factor GUF1)
- SCARB1 (scavenger receptor class B member 1)
- ADCY2 (adenylate cyclase 2)
- OCRL (OCRL inositol polyphosphate-5-phosphatase)
- BTF3P11 (basic transcription factor 3 pseudogene 11)
- DICER1 (dicer 1, ribonuclease III)
- DNAJB1 (DnaJ heat shock protein family (Hsp40) member B1)
- NRG1 (neuregulin 1)
- EXTL3 (exostosin like glycosyltransferase 3)
- GIT2 (GIT ArfGAP 2)
- BMAL1 (basic helix-loop-helix ARNT like 1)
- UBE3C (ubiquitin protein ligase E3C)
- RPA1 (replication protein A1)
